Gene set: Macitentan_HepG2/C3A
Species: Homo sapiens
Database: Harmonizome dataset Tahoe Therapeutics Tahoe 100M Perturbation Atlas
Description: Macitentan perturbation in HepG2/C3A cell line (Tahoe Therapeutics)
Set type: drug perturbation
Association: gene-drug perturbation associations by differential expression of gene following drug perturbation
Measurement: gene expression by RNA-seq

Increased expression (100):
FN1 FBF1 SERPINE1 MAML2 LRMDA SAMD4A SORL1 RALGAPA2 NKD1 PEG3 SLC38A2 LDHA TNS1 FNDC3B NPAS2 AHR VPS54 STK17A ITPR2 SESTD1 PTPRM ATP10A DOCK5 PTTG1IP ATP1A4
EEF2 FAT1 STK39 WWTR1 PLA2G2A ARHGAP26 OSBPL10 DHRSX CFB GMDS FTH1 SNTB1 ATP11A AUH RNF19A EIF4B ROBO1 OSMR IGF1R ACSS3 PTPRF PHF3 LMCD1 TM4SF1 PHF21A
MTUS1 DST CENPF ZMIZ1 ARHGAP9 TOP2A RPS6KA3 MBNL2 FARP1 ACSL4 DOCK4 MGAT5 SDC4 TMED2 GPAM SLC6A14 EXT1 CCDC146 TGFBR3 PRKCSH TF RABGEF1 POLR2A STARD13 PHYHIPL
YWHAE CKAP5 TMEM51 LPP UBE2D2 NHSL1 CSGALNACT1 MKI67 HLF NFE2L1 SLC7A2 RPL41 LRRC1 FUBP1 BAG6 HLA-A GPC3 SLC6A4 AK3 NCOA7 RNF149 ADGRG6 MYL12A ATP13A3 H1-0

Decreased expression (100):
ERRFI1, IGF2, ITGA2, PLCB1, SERPINA1, IGFBP1, AKAP12, PLOD2, TPT1, RPS6, SVIL, MT2A, APOB, RPS2, JMJD1C, VCL, PABPC1, RPL11, TM9SF3, CCL20, HIVEP2, NAP1L1, SERPINA3, ITGB1, HSP90B1,
RPS24, P4HA1, UBXN4, HSP90AA1, LOC112694756, CANX, USP34, GAPDH, MAP1LC3B, RPS8, SMURF2, DNAJC1, KTN1, PTP4A1, DCBLD2, CLTC, PTBP3, GNB1, HSPD1, PNRC1, HSPH1, RPS12, ABCA5, HSP90AB1, MLLT10,
ZEB1, FOXP1, SPATS2L, RBM25, GOLGA4, ANKRD1, SMARCC1, CDC42, ERO1A, SPAG9, ITGB5, ICAM1, CSGALNACT2, OLA1, MATR3, MRTFA, RASA2, EIF4G3, RPL7, CPEB4, RBM39, SH3GLB1, KDM3A, TMSB10, NPM1,
LUC7L3, ASPH, TRIP12, ENKUR, RPL5, RAB1A, GBE1, UBE2K, WWC2, BNIP3, HSPA5, RPS21, PARD3, RPL9, JAK1, DDIT4, MARCKS, PDLIM5, ELF2, RPL38, DHRS2, EIF2AK2, STAU1, PPP2R2A, CAPZB
